CPC006 HA1E 24H-tolazamide-10.0
Homo sapiens, Enrichr library LINCS L1000 Chem Pert

Set type: genes differentially expressed after treatment with a drug or compound
Resource: https://clue.io/

Up-regulated or higher (38):
ABCA4 APOBEC3A APOBEC3B ARID4B BRCA2 CDV3 CERK COLGALT2 CREB3L1 CYP2R1 DOCK9 ETAA1 FOXG1 GYG2 HEMK1 IFT122 IGF1R ITGA2B KCNJ12 KNL1 LMBR1L NRIP2 NRIP3 PRPF18 TDRD3
TG TRIM13 UBR7 ZNF783 ZNF79 ZNF821 ZNHIT2 ZNHIT6 ZSCAN5A ZSWIM1 ZWILCH ZWINT ZXDB

Down-regulated or lower (19):
AGXT, AMOT, APMAP, ASF1A, CALU, CASKIN2, CDC14B, CYP2A7P1, DNPH1, DPY19L2P2, DPYD, DTNA, EP300, HAVCR1, KLK13, MYDGF, NOX4, PLP2, SLC25A16
